Organism: Homo sapiens
Source: Enrichr library LINCS L1000 Chem Pert
Set type: genes differentially expressed after treatment with a drug or compound
Resource: https://clue.io/

Up-regulated or higher (198):
CXCL3, CHRDL1, CMPK1, SDHAF3, DKC1, CCKBR, COCH, LHFPL6, PPP2R2D, ZNF593, PTPRO, CD1B, EMG1, PRAMEF11, CFAP410, ATP6V0A2, COPS8, CACNA1D, ALOX15, DDX52, CASQ2, PCDH1, WIPI1, GNB5, EPS8,
IFI44L, TCP11L1, HADHA, DUSP22, CD93, ARHGAP35, ORC1, ALDOA, CRH, NR2F6, COPS7B, AKAP8L, BIRC2, HESX1, NRP2, COL18A1, CACTIN, MTF2, CCNA2, DENR, GLRB, BRD4, KLF3, DST, ALDOB,
CBLL1, COQ8B, RARB, CDKN2A, PROM1, CRISP1, CCND1, DNAH3, APBB2, AK2, CLCN4, TRIM2, CCNA1, RNH1, RETREG2, EXOC7, PAGR1, HNRNPH2, H2AX, MPIG6B, ITGB3, PTGES, GALC, APOE, NUDCD3,
ALDH7A1, ABRAXAS2, NSG2, NEUROG3, MCOLN1, NPBWR2, GALR3, CDC27, EIF3A, IL16, ALDH9A1, NR0B1, ANGEL2, GADD45A, HFE, PMP22, ARHGAP28, CA12, MAP3K4, C6orf62, AP3B1, LHX1, CCP110, PRSS53, CGREF1,
AGRN, CLCA2, CLPTM1, EDNRA, GHR, ADRA1A, C11orf71, CCDC86, APAF1, AGFG2, IL17RC, ALAS1, H1-10, PLS1, COPZ2, ARL4C, ARHGAP11A, PRCP, FBXL12, BLNK, ATP6V0E1, STX1A, PRY, ARRB2, CDS2,
BHMT2, HES1, CA5BP1, COL1A1, ITPK1, LAMA3, ATXN2L, STIMATE, APOOL, ANGPTL4, AKR1C3, XK, DRD1, DMTN, NAXD, POU5F1P4, NOLC1, DR1, FZD9, KCNAB1, CPNE3, ST3GAL6, KCNK10, CEBPD, PMPCA,
BNIP3, GNAI3, BTF3P11, APIP, SYNRG, CEP290, CTNNA1, CALM3, GTSE1, CYP1B1, ACOX1, NR0B2, CLEC1B, CPED1, CYP11A1, BLOC1S1, CCDC144A, CALCRL, GRK6, BTG3, CCDC59, IFT122, USP22, MLLT11, ANKRA2,
CPNE6, DHRS12, DKK3, BNC2, CFH, FZD1, PNLIPRP2, KAT7, ELK1, AKR1C2, ETV2, HMOX2, CHIT1, PSMA7, GNAI2, CCR9, GBE1, KHDRBS3, ABR, CREG1, MIIP, CNOT8, EPOR

Down-regulated or lower (138):
- AASDHPPT (aminoadipate-semialdehyde dehydrogenase-phosphopantetheinyl transferase)
- ACTR2 (actin related protein 2)
- ADAMTS12 (ADAM metallopeptidase with thrombospondin type 1 motif 12)
- ADM (adrenomedullin)
- ADSL (adenylosuccinate lyase)
- AGER (advanced glycosylation end-product specific receptor)
- ALX3 (ALX homeobox 3)
- ALX4 (ALX homeobox 4)
- ARHGAP25 (Rho GTPase activating protein 25)
- ARHGAP32 (Rho GTPase activating protein 32)
- ARHGAP33 (Rho GTPase activating protein 33)
- ARL1 (ARF like GTPase 1)
- ARPC5 (actin related protein 2/3 complex subunit 5)
- ASGR1 (asialoglycoprotein receptor 1)
- ATP5PO (ATP synthase peripheral stalk subunit OSCP)
- ATP6V1D (ATPase H+ transporting V1 subunit D)
- ATRAID (all-trans retinoic acid induced differentiation factor)
- BAHCC1 (BAH domain and coiled-coil containing 1)
- BHLHE40 (basic helix-loop-helix family member e40)
- BMP4 (bone morphogenetic protein 4)
- BTG3 (BTG anti-proliferation factor 3)
- C2 (complement C2)
- CACNA1G (calcium voltage-gated channel subunit alpha1 G)
- CACNG2 (calcium voltage-gated channel auxiliary subunit gamma 2)
- CALML5 (calmodulin like 5)
- CALY (calcyon neuron specific vesicular protein)
- CAPZB (capping actin protein of muscle Z-line subunit beta)
- CASK (calcium/calmodulin dependent serine protein kinase)
- CASP6 (caspase 6)
- CCDC88A (coiled-coil and HOOK domain protein 88A)
- CCHCR1 (coiled-coil alpha-helical rod protein 1)
- CD207 (CD207 molecule)
- CDC14A (cell division cycle 14A)
- CDC14B (cell division cycle 14B)
- CDH3 (cadherin 3)
- CDK5RAP3 (CDK5 regulatory subunit associated protein 3)
- CDV3 (CDV3 homolog)
- CEP57 (centrosomal protein 57)
- CEP76 (centrosomal protein 76)
- CHL1 (cell adhesion molecule L1 like)
- CISD1 (CDGSH iron sulfur domain 1)
- CLCNKB (chloride voltage-gated channel Kb)
- CLEC4M (C-type lectin domain family 4 member M)
- CLEC7A (C-type lectin domain containing 7A)
- CMKLR1 (chemerin chemokine-like receptor 1)
- CRHR2 (corticotropin releasing hormone receptor 2)
- CROCC (ciliary rootlet coiled-coil, rootletin)
- CTNND1 (catenin delta 1)
- CTRL (chymotrypsin like)
- CYCS (cytochrome c, somatic)
- CYP2A7P1 (cytochrome P450 family 2 subfamily A member 7 pseudogene 1)
- DAXX (death domain associated protein)
- DCAF8 (DDB1 and CUL4 associated factor 8)
- DDX3X (DEAD-box helicase 3 X-linked)
- DMAC2L (distal membrane arm assembly component 2 like)
- DNAH9 (dynein axonemal heavy chain 9)
- DNAI2 (dynein axonemal intermediate chain 2)
- DPP6 (dipeptidyl peptidase like 6)
- DTNA (dystrobrevin alpha)
- ECEL1 (endothelin converting enzyme like 1)
- EIF4A1 (eukaryotic translation initiation factor 4A1)
- EIF5A (eukaryotic translation initiation factor 5A)
- EPHA2 (EPH receptor A2)
- EPHA3 (EPH receptor A3)
- EXOSC4 (exosome component 4)
- FAM13A (family with sequence similarity 13 member A)
- FASLG (Fas ligand)
- FGA (fibrinogen alpha chain)
- FHL2 (four and a half LIM domains 2)
- FKBP1A (FKBP prolyl isomerase 1A)
- GAA (alpha glucosidase)
- GABRR2 (gamma-aminobutyric acid type A receptor subunit rho2)
- GAPDH (glyceraldehyde-3-phosphate dehydrogenase)
- GDI2 (GDP dissociation inhibitor 2)
- GINS4 (GINS complex subunit 4)
- GPATCH1 (G-patch domain containing 1)
- GRAMD1B (GRAM domain containing 1B)
- GRAMD4 (GRAM domain containing 4)
- H3C8 (H3 clustered histone 8)
- HAUS5 (HAUS augmin like complex subunit 5)
- HAVCR1 (hepatitis A virus cellular receptor 1)
- HBB (hemoglobin subunit beta)
- HIP1R (huntingtin interacting protein 1 related)
- HLA-DMA (major histocompatibility complex, class II, DM alpha)
- HMG20B (high mobility group 20B)
- HR44
- HRC (histidine rich calcium binding protein)
- HRH3 (histamine receptor H3)
- HROB (homologous recombination factor with OB-fold)
- HTR3A (5-hydroxytryptamine receptor 3A)
- IFNA14 (interferon alpha 14)
- IL15 (interleukin 15)
- IL4R (interleukin 4 receptor)
- INF2 (inverted formin 2)
- INTS9 (integrator complex subunit 9)
- JMJD6 (jumonji domain containing 6, arginine demethylase and lysine hydroxylase)
- JPT2 (Jupiter microtubule associated homolog 2)
- KCNA6 (potassium voltage-gated channel subfamily A member 6)
- KNG1 (kininogen 1)
- LINC01565 (long independently transcribed non-coding RNA 1565)
- LPGAT1 (lysophosphatidylglycerol acyltransferase 1)
- LYRM1 (LYR motif containing 1)
- MAPKAPK2 (MAPK activated protein kinase 2)
- METRN (meteorin, glial cell differentiation regulator)
- NIPSNAP1 (nipsnap homolog 1)
- NQO2 (N-ribosyldihydronicotinamide:quinone dehydrogenase 2)
- NRP2 (neuropilin 2)
- NUDT21 (nudix hydrolase 21)
- NUMA1 (nuclear mitotic apparatus protein 1)
- NUP42 (nucleoporin 42)
- NUSAP1 (nucleolar and spindle associated protein 1)
- PCM1 (pericentriolar material 1)
- PPP1R7 (protein phosphatase 1 regulatory subunit 7)
- PRDM2 (PR/SET domain 2)
- PRR15L (proline rich 15 like)
- PSPH (phosphoserine phosphatase)
- PTPN1 (protein tyrosine phosphatase non-receptor type 1)
- RAB11FIP2 (RAB11 family interacting protein 2)
- RECK (reversion inducing cysteine rich protein with kazal motifs)
- RFX5 (regulatory factor X5)
- RUVBL1 (RuvB like AAA ATPase 1)
- SESN1 (sestrin 1)
- SH3BP5 (SH3 domain binding protein 5)
- SLF2 (SMC5/6 complex localization factor 2)
- TBC1D1 (TBC1 domain family member 1)
- TIMM9 (translocase of inner mitochondrial membrane 9)
- TMCO1 (transmembrane and coiled-coil domains 1)
- TRIO (trio Rho guanine nucleotide exchange factor)
- TSPAN3 (tetraspanin 3)
- TUBB6 (tubulin beta 6 class V)
- UBE3C (ubiquitin protein ligase E3C)
- URI1 (URI1 prefoldin like chaperone)
- VPS72 (vacuolar protein sorting 72 homolog)
- WDR83OS (WD repeat domain 83 opposite strand)
- ZNF395 (zinc finger protein 395)
- ZNF821 (zinc finger protein 821)
- ZWILCH (zwilch kinetochore protein)
- ZXDC (ZXD family zinc finger C)

Gene set: CPC008 A375 6H-vorinostat-10.0
